Organism: Homo sapiens
Source: CM4AI KOLF21J CRISPRi Gene Perturbation Atlas, Harmonizome

Up-regulated genes (209):
A3GALT2, AANAT, AGAP2, AKR7A3, ALDH8A1, ALOXE3, ANGPTL8, ANXA1, AQP7, ARAP1, ARHGAP26, ATG7, ATP6V1E2, B4GALNT1, BCAT2, BDKRB1, BRPF1, BSN, BSND, BTBD1, BTBD16, BTBD19, BTNL3, C11orf87, C2orf78,
CAPG, CARNS1, CCDC18, CCDC42, CCL27, CCN5, CD34, CDH22, CEACAM21, CIMIP2B, CLDN18, CMTM5, COL8A2, CPB1, CPHXL2, CRH, CRHBP, CTXN2, CUEDC1, CXCL12, CXCL14, CXCL2, CYSRT1, DDI1, DDX43,
DEFB134, DMBT1, DMTN, DOK2, DUSP29, EBF3, EDDM13, ESPNL, ETV7, FAM167A, FAM240A, FAM9B, FDX2, FGL1, FMOD, FNDC9, FOLR1, GABRA3, GBP4, GBP6, GDF3, GNG8, GOLGA8T, GPR83, GPRASP3,
GRIN2C, GRIN3B, GRM6, GTF3C2, H3-7, HAND2, IDI2, IGLL1, IGSF23, IL18R1, IL26, ITGA9, ITGAX, ITGB2, KANK1, KAZALD1, KCNJ9, KCNT1, LAMP5, LCN15, LGI1, LKAAEAR1, LMNTD1, LMOD3, LOC124903317,
LRRC3, LTB4R2, MAB21L2, MAMLD1, MBLAC2, MCIDAS, MEIKIN, MFAP5, MLANA, MLH1, MMAB, MYBPC3, MYCN, NACAD, NGB, NIBAN3, NLRP1, NLRP14, NMD3, NNMT, OR10A6, OR10AG1, OR2A5, OR2D2, OR2T8,
OR51L1, OR52H1, OSR2, OTUD6A, OTUD7A, P2RY8, PADI3, PAX4, PAX6, PBX2, PCDHB9, PCDHGA9, PCDHGC5, PDE7B, PGAP3, PGBDF, PIGL, PKHD1, POTEE, PRLHR, PROB1, PRTN3, R3HDM1, RAB11A, RASL10B,
RBM41, RBMXL3, RORC, RPP30, RSPH10B2, RUNX3, S100A5, SCRG1, SECTM1, SELPLG, SFXN1, SHLD1, SIGLEC9, SIM1, SKA3, SLC16A11, SLC17A8, SLC22A7, SLC6A4, SOX18, SP140, SPAM1, SPATA22, SRGN, SRPK3,
STX11, STYXL2, SYT13, TAF6L, TAS2R43, TBC1D28, TBX15, TGDS, THSD7B, TIE1, TLDC2, TRADD, TRIM31, TRIP13, TUBB8, TWIST1, TYSND1, UBE2G2, UCN, UGT2B7, UMODL1, USP16, UTS2B, VSX2, VWC2L,
WFDC6, WNT16, XAF1, ZAR1L, ZC2HC1B, ZFR, ZIM2, ZNF418, ZPR1

Silenced gene: H3-3A
